BRD-K65242613_-666_MCF7_6.0_h_10.0_um
Homo sapiens, Harmonizome dataset LINCS L1000 CMAP Signatures of Differentially Expressed Genes for Small Molecules

Set type: small molecule perturbation
Association: gene-small molecule associations by differential expression of gene following small molecule perturbation
Measurement: gene expression by L1000 assay

Increased expression (41):
MT1X, ITK, FUT8, ADD3, IKZF1, TNFRSF11B, TGFBR2, IL7R, PIK3CD, GRN, ZIC1, YWHAZ, LEF1, COL9A3, EPB41L3, PDCD4, APOD, SORL1, LCN2, TGFBI, DDR1, ASS1, GOLGA8A, PER1, FCGBP,
SORBS1, SLC2A3, NPTX2, IER3, FYN, 1060P11.3, CD3D, CRYAB, AMDHD2, DDIT4, LAPTM4B, MMD, EFEMP1, GSN, F12, ANXA1

Decreased expression (27):
- ATF5 (activating transcription factor 5)
- S100A8 (S100 calcium binding protein A8)
- E2F2 (E2F transcription factor 2)
- MMP12 (matrix metallopeptidase 12)
- ACTA2 (actin alpha 2, smooth muscle)
- DAPK1 (death associated protein kinase 1)
- MAP7 (microtubule associated protein 7)
- MMP9 (matrix metallopeptidase 9)
- CPB1 (carboxypeptidase B1)
- SFTPC (surfactant protein C)
- TENT5A (terminal nucleotidyltransferase 5A)
- ANKRD10 (ankyrin repeat domain 10)
- ACP5 (acid phosphatase 5, tartrate resistant)
- TAGLN (transgelin)
- FOS (Fos proto-oncogene, AP-1 transcription factor subunit)
- PPP2R3C (protein phosphatase 2 regulatory subunit B''gamma)
- TIMM9 (translocase of inner mitochondrial membrane 9)
- GPNMB (glycoprotein nmb)
- CPE (carboxypeptidase E)
- KHDC4 (KH domain containing 4, pre-mRNA splicing factor)
- BEX1 (brain expressed X-linked 1)
- TACSTD2 (tumor associated calcium signal transducer 2)
- YME1L1 (YME1 like 1 ATPase)
- CD24 (CD24 molecule)
- NCF2 (neutrophil cytosolic factor 2)
- FXYD3 (FXYD domain containing ion transport regulator 3)
- IL1RN (interleukin 1 receptor antagonist)
